# MAP2K1_knockdown_134_GSE31534

Organism: Homo sapiens
Source: Enrichr library Kinase Perturbations from GEO
Set type: genes differentially expressed after knockdown, knockout, mutation or overexpression of the named gene
Resource: http://www.ncbi.nlm.nih.gov/geo/

Up-regulated or higher (300):
DNHD1, ZNF493, TRIP11, ZNF44, USP30, LOC101928388, C11orf40, LMBRD1, LOC283214, WDR19, ANKRD44, TBC1D14, LOC400794, SLC41A3, ZNF200, KCNK2, LINC00654, ZKSCAN3, LINC01267, ERMN, MON1B, SFTA3, PTPRS, CRB1, OTUD7A,
PPIB, LOC100129550, COX8C, DIS3L2, FGF10, PANTR1, MIR155HG, SPINK1, LOC100130987, PTRHD1, DYNLRB2, DEF8, NUP188, LOC401312, FAM149A, LOC221272, PFDN6, KCNA1, PRAC2, UNC13B, DNAJC16, RPL8, HECTD4, LOC727930, GARIN1A,
HIPK3, F11R, LOC100507534, LANCL3, LOC101929064, PRDM10-DT, ZBBX, POFUT1, IBTK, H2BC5, CFAP57, SH3GL1P1, DENND4C, ARHGAP18, LINC00463, TMEM217, CAPN9, SSBP3-AS1, NDUFAF8, UQCRB, LOC101927869, SLC9A9, DYNLT2B, HEXB, DCT,
YPEL2, RTBDN, PTPRK, SPRYD4, CACNB4, DRC9, RPS21, TAS2R39, FAM227B, COX14, IMPDH2, PTGS2, ALDH5A1, PLPPR5, PNMA3, LOC100128281, NNT, PRRC2B, PPDPFL, FAM178B, TMEM9, DNAAF11, ZBTB20, ZCWPW2, LOC100506526,
MTRES1, DNAAF9, MAN1B1-DT, IQCK, TMEM43, CIMIP2B, MTMR8, RPP25L, CCDC62, NPCDR1, HGSNAT, CPEB2-DT, NAPEPLD, KLRC4, FAM234B, LRRFIP2, DEUP1, CATSPERE, MISFA, NDUFA6, DCAF4, EZH1, CHD9, DHRS9, KCTD4,
TTLL2, PRR15, GCNA, VAPB, PEG3, LOC100499489, ZNF782, TBCEL, ZFYVE16, PIK3C3, L3MBTL1, TMEM167A, LRRC4C, LOC102723809, TUNAR, PKD1L1, ERG28, UBN2, PEX16, MICOS13, LINC00887, SOX2-OT, PAX6, FGF9, TREH,
GM2A, GLS, CYLD, LOC101928694, KMT2C, HLF, GPLD1, DNAI7, HDAC8, ZNF510, BMP3, FBXL12, PPP1R17, ARHGEF12, MXRA7, ATP5PO, KLHDC9, ZNF506, CCDC54, OSBPL7, ZNF680, ACO2, GUSBP3, ZNF546, ZNF586,
SMPX, ZNF814, LOC101929570, PSME3IP1, SLC36A1, PLCL1, CHRNB4, DUSP19, RPS4X, SMAD4, LOC100130705, HOXD12, IPPK, CDH19, MYCT1, COX7B, DACH1, TTC1, FABP3, GLB1, CIMIP1, DPPA4, ADAMTS17, LOC389834, VCAN,
TRIM50, UQCRH, CAPN3, OR2C3, SNAP91, PLGLB2, ATG9B, RABGAP1L, SERPINB13, LOC103611081, CSRNP3, FLJ20518, ANKRD6, CRTAC1, PIGC, CCL28, ASPN, GPRASP3, ZKSCAN7, TDRD1, FAM124B, SCAND1, XYLT2, SLC33A1, NMRK1,
OBSCN-AS1, TTC3, ELANE, C6orf58, CDH11, UQCRQ, ZNF438, LOC440117, HYKK, MS4A8, HERC4, PTPRD, LINC03124, KAT6B, TMED10, KRT71, SLC12A3, VIT, PCDHGB6, STS, CAPS2, GAST, CNOT10, CA1, GNG3,
VPS36, COL4A3, VAV3, MBNL1, LRCH3, FBXW8, CACNB2, HSPA1L, PIGF, GATA3, POSTN, CC2D2A, THSD7A, ADGRL3, CFAP107, ADGRV1, LINC01310, MVK, MYO7B, LOC100996624, PRKXP1, PPP3CA, ASIC2, COL1A2, MIA3,
GPR35, SPG21, DNAL1, TOX3, SATB2, ST20, S100A7, ZNF155, STARD7-AS1, FBXL17, LOC100289333, NEB, TSHR, WDPCP, NKAPD1, PRRC1, BSDC1, GPRC6A, ADRB3, NEGR1, SNX32, POMT2, CCDC152, CHST5, TM2D3

Down-regulated or lower (300):
GGT1, THUMPD2, ZSWIM5, ADGRG3, MMP28, SCAMPER, GNB3, SNUPN, ERICH3, C8orf74, HAUS1, CD36, WDR97, RBMS2, DUSP21, CIP2A, VNN3P, NOTCH1, LOC728805, EQTN, GARIN3, TCAM1P, ZNRD2, PLLP, LOC100129648,
SLC24A5, MYLK3, LOC100240728, SCML4, CDC14C, KSR1, PPP2R2C, VSIG2, ANKRD33B, ISOC1, C5orf63, LOC101928663, GABRG3, SLC35G2, CUL1, DIPK1C, FIRRM, TMEM51-AS1, RPLP1, CDH23, FRS3, MOBP, CFAP221, CHDH, ZAR1,
SOCS1, SLFN13, YEATS4, ABCE1, BMP7, EPHB6, LOC645513, KNL1, LOC101927851, IQCF4P, KRT72, HAP1, GARIN2, ADH1B, DCK, TSPAN16, LOC101928201, KIAA0319, IGFBP1, OR7D2, ARHGAP22, IGL, LOC554206, UNC13C, CCIN,
HOXA3, CDCA2, NANS, HRC, MAP2K1, SPACDR, HERC2P7, OTULIN, COL6A5, ARHGEF15, OR2M4, APOL4, PTH, UNC13D, MYB, AURKB, FAH, BCAR4, RASAL1, FLJ35816, CCDC88C, RLN2, PPP3CB, CD52, TSGA10IP,
VWA8-AS1, S100A12, IL17RE, LRRC4, CABP1, FUT4, LOC100506274, OFCC1, LILRA2, SRMS, LLGL1, GNAT3, CAPN12, RAB37, PDE7A, TXNRD2, TBX4, KRT17, CT62, LINC01348, RHO, LOC100288238, SLIRP, SPOCK1, ATP4B,
CCNT2-AS1, TWSG1, CCNY, GSDMC, BTG3, ERFE, ADNP2, GALNT18, LRRN1, TMEM26-AS1, CAMK1D, LEO1, STMN1, SRC, LRRC77P, ZDHHC18, AIRE, C6orf118, TMEM232, GLOD5, MELTF, UBE2F, KIAA1661, CLDN10-AS1, SFTA1P,
LPO, GTF2H5, OR13C4, CR1, ADCY5, HIRIP3, PTPRN2, DTX1, CALML4, KCNK4, ABO, CRABP2, RGL4, MORN1, PNLDC1, HS6ST1, LY6G6D, FLJ42351, GEMIN7, TNRC18, AMER3, MPZL2, TSPYL6, MAPK4, ASB11,
TLR7, OR7C2, PTTG3P, SYNJ2, DMP1, HECW1-IT1, TAS2R19, NGB, LINC00689, GPR132, SGCD, KLHL7, CMPK1, ATP23, KMT5C, CD7, PDC, FAM174B, GLYATL1, COPS3, SPMIP9, AQP6, TBX6, ZNF771, VIPR2,
GUCY1A2, TBX1, PSMG4, PDXK, SNTG2, HTR2A, MTBP, LOC285043, GOLM2, USP18, SCIN, GABRD, SULT1E1, F12, SNX25, ARHGAP30, COL14A1, CABS1, ZNF681, RGS16, LHX5, DKFZP451A211, LMO7DN, MYH11, SLC39A3,
CCDC81, WRAP73, LOC102723831, WTAP, ZNF71, SLC1A2, PDXDC2P, LOC441204, SFPQ, LOC400622, FAM238C, LILRA4, LINC01088, MSMB, XPNPEP2, RAC2, GGN, NOL10, HOPX, ALS2CL, EGFLAM-AS2, CYP2J2, LRR1, TMEM177, PAK5,
BIN1, DCP1A, BATF3, OSR1, RETN, SLC12A4, HDGFL3, ZBP1, PRLR, LOC149351, MTF2, CUTC, PRO1082, MPP4, AQP4, FCHO1, CCDC85C, ARPP19, GALNT14, RALBP1, CYP2D6, P2RX2, CD300A, LIX1, NSUN2,
BMPR1B, CFAP92, SIGLEC7, PFKP, TRAV8-3, RAD23B, NAA20, ZCCHC13, TMPO, REG3G, TMC1, BRIX1, ZNF785, ABCC6P1, MS4A6E, FHIP2B, EPB41L2, LOC100422737, PAX2, MYO15B, PAX5, IWS1, LINC01516, AP4B1, LOC101928651

Study: GSE31534
